Organism: Homo sapiens
Source: Harmonizome dataset Tahoe Therapeutics Tahoe 100M Perturbation Atlas
Set type: drug perturbation
Association: gene-drug perturbation associations by differential expression of gene following drug perturbation
Measurement: gene expression by RNA-seq

Increased expression (100):
LMO7, HSP90B1, MBNL2, H1-0, GOLGB1, HSPA5, ATP1B1, EZR, SNTB1, SPTBN1, CANX, GFPT1, TOP2A, P4HB, SQSTM1, PHF3, ARL6IP1, ZBTB20, NAMPT, EIF1, DNAJC3, HDLBP, RHOBTB3, SEC31A, DSCAM,
MKI67, RUNX1, AHNAK, APLP2, CALU, DSPP, ELF3, GCC2, EXT1, ANXA2, ERN1, SEC24D, TC2N, RNF43, EHF, PARP14, IRF1, UGDH, SEC61A1, CENPF, RAB1A, KLF5, MORF4L2, EFNB2, P4HA1,
SPRED1, ERRFI1, SEC24A, PPARGC1A, AGR2, HLA-A, RERE, MAN1A1, PMM2, BCLAF1, AKAP9, RRBP1, CPEB4, ANXA1, PRELID2, CYP3A5, BTBD9, PDIA3, DIS3, WSB1, EIF2AK3, RAD51B, TM9SF2, HIVEP3, SUCO,
MEIS2, INTS6, TMEM263, ANKHD1, NIPBL, DYRK1A, IRF2BP2, TMTC2, KIAA1217, ADIPOR2, CDHR2, SCD, MYO1E, TNFRSF10B, ZMYND8, MXI1, LNX1, ZNF841, SREBF2, FOS, MAGI3, ASPM, EGLN3, GBE1, FNIP1

Decreased expression (100):
EPSTI1 STS LYZ LCN2 RNF213 ERBIN C6orf132 TSHZ2 ARHGAP26 MX1 MX2 NFAT5 NPSR1 MSI2 GMDS IFIT2 RIGI ITGA6 PRKCA LAMA4 DNAJC15 VCL PKM SP100 POTEF
HSP90AA1 ERO1A LPP PLA2G2A RSAD2 RABGAP1L TJP1 IFIT3 PERP HCN1 DDX60L MYH14 TM4SF19 IGFBP3 IFIH1 EFHD2 ADAM10 SETX PUM1 INPP4B CHST11 TSC22D1 BCL2L1 EIF2AK2 ATP11A
CTSD PHLDA1 IFI27 AKAP13 ZNF148 UBAP2 SRRM2 NCEH1 TMSB10 PLSCR2 RPL35A TXNRD1 PSEN1 MAP4K4 ARIH1 YWHAB GTF2IRD1 FTL ZNF207 PNN SAMHD1 PARP9 LIMA1 TRIO LOC112694756
LY6E PMP22 TXNIP TNFSF10 VDAC1 ZHX2 LYN RAB7A VTI1A SYNE2 ACTG1 FNDC3A NAV1 IFI6 KDM2A ABCC3 SIPA1L1 SREK1 SAMD9L ETV6 LMTK2 PFN1 MAML2 RBM25 AKR1C2

Set: Talc_COLO 205
Talc perturbation in COLO 205 cell line (Tahoe Therapeutics)
